Mesalazine
Homo sapiens, Enrichr library LINCS L1000 Chem Pert Consensus Sigs

Set type: genes differentially expressed after treatment with a drug or compound
Resource: https://maayanlab.cloud/sigcom-lincs/#/Download

Up-regulated or higher (244):
SERP1, CXCL8, CHAC1, AQP9, SELENOW, RRS1, GINS1, SPRY2, NSG1, RAD54B, DNAJB6, CD27, FST, ENAH, PRELP, BTBD3, HTRA1, GCH1, CKMT2, JMJD6, QPCT, TCEAL9, PVALB, IL2RG, EREG,
MFSD12, ZDHHC6, HSD11B2, SORT1, SERPINE2, MAP2K1, TRIB2, POLR2I, NXT1, MT1H, CYCS, TARBP1, CDC42EP3, ADD3, CCNB1, ADH5, SPON1, FGFBP1, BPHL, ERGIC2, KLF10, MT1G, NRN1, VEGFA, IPO13,
IL6ST, TSPYL5, DLK1, TRIM22, CCNG1, VDAC3, FPGS, HEBP1, RPA2, LYZ, HLA-DRA, LST1, CD9, PFN2, PEG3, LRRC17, CDC20, SPDL1, TMEM87A, GJA1, LDHB, KLF2, TIMM9, TSPAN8, SCG5,
DNAJA3, PPBP, TGFB1I1, RIPK4, CBS, WFDC2, PLBD1, ERAP1, CPB1, YRDC, PARP2, CGRRF1, IFNAR1, TCL1A, SLC3A1, RUFY3, CRISP3, CA2, NRIP3, EIF1AX, DSC1, WT1, MYC, RAD23B, LAMP5,
ACOX2, ENC1, AMOTL2, KRAS, RNASE1, GPX1, AAGAB, AP5M1, ACADM, MT1E, SCML1, KRT14, DNM1L, CAMP, CILP, RHOB, TCL1B, IFITM1, CSTA, MMP12, LSM5, CCT8, TOMM34, RAB5IF, BEX1,
PACSIN2, KRT2, DKK3, PON2, HK2, CCL20, NDUFAF4, RFK, LRRC8D, IFRD2, ACAA1, CD74, DAPK1, HLA-DPA1, TRAPPC3, MMP9, U2AF1, S100A12, MYH10, HMG20B, DHFR, OAT, WDR45B, LCN2, ADM,
BMP2, EIF1B, ALDH2, SSBP2, IL1RN, FAM13A, CLEC7A, FLG, S100A9, PLEKHJ1, ACOT9, SORL1, RBP1, AOC1, ALDOA, MOB3B, NR1H2, FCN1, ANAPC13, CCL2, LGALS3BP, POLR1C, JUNB, PYGB, NOP16,
CDA, KIT, PFKL, ID4, SH3TC1, QSOX1, EIF3K, HPSE, MX2, KLK8, HLA-DPB1, CTSV, MARCKS, AFP, LEF1, PKM, COQ9, DCT, MKNK1, RDH11, PF4, ITPR1, HES1, COLEC11, GBE1,
KLHL9, HLA-DQB1, IL7R, NVL, GTPBP8, VPREB3, MOAP1, DDX42, AKR1B1, CALML5, VNN1, FBXO21, RORA, CNN3, DPYSL3, CIAPIN1, DYRK1A, TPM4, KRCC1, GATA6, POLE3, IFRD1, BCL2A1, FAM162A, MMP1,
TCF7, KLK10, CCNB1IP1, DUSP6, AKIRIN1, GDF3, CD19, RRP12, ERGIC3, SH3YL1, SERPINB2, RRAGD, AMD1, KCTD12, HLF, TOX, NDRG1, RGS20, ACVR1B

Down-regulated or lower (246):
ABCA3 ABCB1 ABCC5 ABCG2 ACACA ACKR1 ACLY ACSL5 ACTA2 ACTG2 ADAM28 ADAM9 ADAMTS5 ADCY7 ADCY9 ADGRF5 ADGRL4 AGR2 AIM2 ALDH1A3 ANOS1 APOD ARHGAP44 ARHGEF40 ARPP19
ASPH ASXL2 ATP2A2 ATP2B1 ATP8A1 ATRX ATXN1 AURKB AXL BID C1QA C1QB CALCRL CAMK2N1 CASP7 CBFA2T3 CCDC86 CD302 CD8A CD99 CDH5 CDK2AP2 CES1 CFD CHMP2A
CHRDL1 CLDN5 CLIC1 CLIC3 CLIC4 CLU COBL COL15A1 COL1A1 COL3A1 CPD CREB3L2 CTSW CTSZ CUTA CXADR CXCL13 CYP1B1 DAB2 DERL1 DES DKK1 DLG5 DPY19L1 DST
EDN1 EDN3 EEF1A2 EIF1AY ELF5 ENPP1 ENPP4 FABP4 FABP5 FAM114A1 FKBP11 FKBP5 FZD2 GABRE GALNT3 GDE1 GLUL GNAS GPATCH8 GPM6A GRIA2 GZMA GZMB GZMH HAT1
HERPUD1 HEY1 HMGB3 HMGCS1 HSPB8 HTATIP2 INHBA INHBB JAK1 JMJD1C JPT1 KANK2 KDELR3 KDM5D KIF14 KIF20A KLRC3 KLRK1 KMT2A KRT13 KRT15 KRT19 LAP3 LASP1 LGALS1
LGR4 LIMCH1 LPCAT1 LPL LPP LRBA LRP4 LRRC37A3 LXN MAGEA1 MAGEB2 MAOA MAP2K6 MCOLN1 MDC1 MED1 MGP MICB MSX1 MXRA7 MYH11 MYO1B NBEA NELL2 NES
NFATC3 NKG7 NME3 NNMT NOTCH2 NOTCH2NLA NPEPL1 NR1H3 NR2F2 NRCAM NUP85 NXN OLFM1 OLFML3 PAK1 PALLD PDCD4 PGC PGR PIP4K2A PKP4 PLCB1 POSTN PPL PRF1
PSMB3 PSMD2 PSME4 PTCH1 RAB11FIP1 RALGPS2 RAMP1 RARRES1 RARRES2 RBPMS RFX5 RGS1 ROBO1 RPS4Y1 RPS6KA5 RTN1 RUNX3 S100A10 SACS SCAF11 SCARA3 SCD5 SDC3 SEL1L3 SELENOP
SEMA3F SERPINA3 SERPING1 SIK2 SLC24A3 SLC39A6 SLC75A1 SLIT2 SORBS1 SPARCL1 SPATS2L SQLE SRPX STARD13 STIMATE STT3A SYNM SYT1 SYT17 TARP TAX1BP3 TCIM TENT5A TESC TFF1
TFF3 TFPI TGFB3 TGM2 THBD TP53I3 TRIO TRPS1 TSPAN13 UAP1 UBXN7 UCP2 VASH1 VSIG4 VWF WIF1 WIPI1 ZKSCAN1 ZNF516 ZNF532 ZNF652
